Cysteamine (hydrochloride)_LoVo
Homo sapiens, Harmonizome dataset Tahoe Therapeutics Tahoe 100M Perturbation Atlas

Cysteamine (hydrochloride) perturbation in LoVo cell line (Tahoe Therapeutics)

Set type: drug perturbation
Association: gene-drug perturbation associations by differential expression of gene following drug perturbation
Measurement: gene expression by RNA-seq

Increased expression (100):
- EZR (ezrin)
- GPRC5A (G protein-coupled receptor class C group 5 member A)
- DSPP (dentin sialophosphoprotein)
- HSPA8 (heat shock protein family A (Hsp70) member 8)
- RPL3 (ribosomal protein L3)
- MPRIP (myosin phosphatase Rho interacting protein)
- CLDN4 (claudin 4)
- RPS12 (ribosomal protein S12)
- MYH9 (myosin heavy chain 9)
- EPHA2 (EPH receptor A2)
- AREG (amphiregulin)
- RPS2 (ribosomal protein S2)
- SLC6A20 (solute carrier family 6 member 20)
- OXSR1 (oxidative stress responsive kinase 1)
- DIAPH1 (diaphanous related formin 1)
- HLA-A (major histocompatibility complex, class I, A)
- SERPINB1 (serpin family B member 1)
- RIMKLB (ribosomal modification protein rimK like family member B)
- RPS6 (ribosomal protein S6)
- PPP3CA (protein phosphatase 3 catalytic subunit alpha)
- PCBP2 (poly(rC) binding protein 2)
- RPL28 (ribosomal protein L28)
- SLTM (SAFB like transcription modulator)
- MYO5B (myosin VB)
- CTBP2 (C-terminal binding protein 2)
- LOC112694756 (uncharaterized LOC112694756)
- ARIH1 (ariadne RBR E3 ubiquitin protein ligase 1)
- UBE2H (ubiquitin conjugating enzyme E2 H)
- MSI2 (musashi RNA binding protein 2)
- NCOR2 (nuclear receptor corepressor 2)
- AKAP13 (A-kinase anchoring protein 13)
- RPL27 (ribosomal protein L27)
- AFDN (afadin, adherens junction formation factor)
- ACTG1 (actin gamma 1)
- FHIP1A (FHF complex subunit HOOK interacting protein 1A)
- NR4A1 (nuclear receptor subfamily 4 group A member 1)
- PRRC2C (proline rich coiled-coil 2C)
- BRD2 (bromodomain containing 2)
- POTEF (POTE ankyrin domain family member F)
- ESYT2 (extended synaptotagmin 2)
- PPFIBP1 (PPFIB scaffold protein 1)
- LOC102724023 (glutamine amidotransferase class 1 domain containing 3B)
- GRB10 (growth factor receptor bound protein 10)
- KMT2D (lysine methyltransferase 2D)
- ANXA11 (annexin A11)
- RREB1 (ras responsive element binding protein 1)
- ZNF638 (zinc finger protein 638)
- EIF3A (eukaryotic translation initiation factor 3 subunit A)
- EIF4A2 (eukaryotic translation initiation factor 4A2)
- DOCK5 (dedicator of cytokinesis 5)
- LOC105378220
- TXNIP (thioredoxin interacting protein)
- SEMA4B (semaphorin 4B)
- ELF3 (E74 like ETS transcription factor 3)
- MICAL2 (microtubule associated monooxygenase, calponin and LIM domain containing 2)
- LGALS12 (galectin 12)
- RBM25 (RNA binding motif protein 25)
- PABPC1 (poly(A) binding protein cytoplasmic 1)
- ST14 (ST14 transmembrane serine protease matriptase)
- SLK (STE20 like kinase)
- PTBP3 (polypyrimidine tract binding protein 3)
- FLNB (filamin B)
- SRPK2 (SRSF protein kinase 2)
- MUC13 (mucin 13, cell surface associated)
- TC2N (tandem C2 domains, nuclear)
- PLEC (plectin)
- RPL21 (ribosomal protein L21)
- RPL37 (ribosomal protein L37)
- KMT2C (lysine methyltransferase 2C)
- HNRNPA1 (heterogeneous nuclear ribonucleoprotein A1)
- MT2A (metallothionein 2A)
- WAC (WW domain containing adaptor with coiled-coil)
- SEPTIN9 (septin 9)
- FRMD5 (FERM domain containing 5)
- ARPC5 (actin related protein 2/3 complex subunit 5)
- PLAUR (plasminogen activator, urokinase receptor)
- SLMAP (sarcolemma associated protein)
- TSC22D2 (TSC22 domain family member 2)
- TJP1 (tight junction protein 1)
- EIF4B (eukaryotic translation initiation factor 4B)
- HLA-B (major histocompatibility complex, class I, B)
- CDC42BPA (CDC42 binding protein kinase alpha)
- PICALM (phosphatidylinositol binding clathrin assembly protein)
- STRIP2 (striatin interacting protein 2)
- SRRM2 (serine/arginine repetitive matrix 2)
- TNFAIP8 (TNF alpha induced protein 8)
- SNRNP200 (small nuclear ribonucleoprotein U5 subunit 200)
- H1-0 (H1.0 linker histone)
- VASP (vasodilator stimulated phosphoprotein)
- RBM6 (RNA binding motif protein 6)
- ITPRID2 (ITPR interacting domain containing 2)
- UBE2R2 (ubiquitin conjugating enzyme E2 R2)
- KRT19 (keratin 19)
- SPTBN1 (spectrin beta, non-erythrocytic 1)
- B4GALT1 (beta-1,4-galactosyltransferase 1)
- UBE2E1 (ubiquitin conjugating enzyme E2 E1)
- KTN1 (kinectin 1)
- ITGB4 (integrin subunit beta 4)
- RAPGEF2 (Rap guanine nucleotide exchange factor 2)
- HNRNPDL (heterogeneous nuclear ribonucleoprotein D like)

Decreased expression (100):
HSP90B1, HSPA5, MDM2, RPLP1, PTPRR, TPT1, RPS24, CD55, RPL34, RPL35A, PDE4D, PTMA, RPL4, CANX, KLF5, LMO7, AGR2, TMSB10, GMDS, RPLP0, TSPAN8, RPL31, GFPT1, VCL, IL1RAPL1,
PDIA3, RPS8, NPM1, RPS27A, TAS2R14, STAT1, RPS25, PTPRK, RPS5, F3, PTPN13, HDLBP, BACE2, PTPRB, PARP14, RPS23, GOLGB1, RPL9, LGR5, SERPINE2, EPS8, GCNT3, PLAC8, TXNRD1, CLINT1,
PRELID2, RRBP1, SERINC5, NPR2, PDIA4, MON2, SLCO1B3-SLCO1B7, PKP2, CCPG1, TAX1BP1, RPL32, EEF1B2, P3H2, PALLD, RPL38, RPL7, LDHA, PIK3AP1, SLC38A1, SEC24D, RPS16, CSTPP1, AP3B1, RPS17, MTHFD1L,
TNFRSF10B, HPGD, CLTC, IRF2BP2, DNAJC3, DSG2, SSR1, AKAP9, SEC31A, NPSR1, TBL1XR1, CALM1, BTBD9, SPON1, RAD51B, TNFRSF21, EGFR, STK17A, RACK1, RFX3, MYO1D, EIF3E, AOPEP, XPOT, GALNT5
